# GSE128240 0 V 1 CYCLOPHOSPHAMIDE MOUSE

Organism: Mus musculus
Source: Enrichr library RummaGEO DrugPerturbations 2025
Set type: genes differentially expressed after treatment with a drug or compound
Resource: https://rummageo.com/

Up-regulated or higher (984):
Abca13, Abca4, Abcb9, Abcd2, Abraxas1, Acot6, Acvr1c, Adamts10, Adamts16, Adamts2, Adamts6, Adck5, Adcy1, Adcy5, Adcy7, Adgb, Adgrv1, Adipoq, Adm2, Adrb3, Afdn, Aff3, Agtr2, Aicda, Amer2,
Amhr2, Amigo2, Anapc2, Angel1, Ank3, Ankle1, Ankrd6, Anln, Ano4, Apoa1, Apoa4, Apoc3, Arg2, Arhgap10, Arhgap28, Arhgap29, Arhgap42, Arhgef28, Arhgef39, Arl4a, Armh2, Arnt2, Arsi, Asap3, Aspg,
Aspm, Atad5, Atg12, Atp2a3, Atp9a, Atrnl1, Rad54l, Aunip, Aurkb, Aurkc, B3galnt2, B3galt2, B3gnt9, B4galt2, Bbs10, Bcar3, Bcl11a, Bcl2l10, Bcor, Bdh2, Bend4, Bex4, Birc5, Bmp15, Bmp2,
Bmp3, Bmp5, Bmp6, Bmpr1b, Bmpr2, Boc, Bora, Bpgm, Bpifb1, Brca1, Brca2, Brdt, Brip1, Brme1, Bub1, Bub1b, Ca14, Ca9, Cables1, Cacna2d3, Cadps2, Calml4, Camta1, Carhsp1, Ca3,
Casp2, Cavin1, Cbs, Cby2, Ccdc14, Ccdc150, Ccdc158, Ccdc163, Ccdc77, Ccdc8, Ccna2, Ccnb1, Ccnb2, Ccne1, Ccnf, Ccno, Cd164l2, Cd7, Cdc20, Cdc25b, Cdc25c, Cdc45, Cdc6, Cdca2, Cdca3,
Cdca5, Cdca7, Cdca7l, Cdca8, Cdh11, Cdh13, Cdh8, Cdk2, Cdo1, Cdt1, Cenpa, Cenpe, Cenpf, Cenpi, Cenpn, Cenps, Cep126, Cep41, Cep89, Cep97, Cers5, Cfap70, Cfd, Cfh, Chaf1a,
Champ1, Chn2, Chrdl1, Chrnd, Chst3, Chst8, Chtf18, Cidec, Cip2a, Ckap2, Ckap2l, Ckap5, Cldn25, Clec12b, Clec1a, Clec9a, Clip3, Clmp, Clspn, Clvs2, Cmklr2, Cnmd, Cnnm1, Cnot10, Col11a1,
Col16a1, Col1a2, Col23a1, Col24a1, Col6a3, Coq8a, Cpa1, Cpxm1, Creb3l3, Crocc, Crtac1, Cryl1, Cryz, Csdc2, Cspp1, Csrnp3, Ctbp2, Ctc1, Cuzd1, Cxxc4, Cyp27a1, Dab2, Dazl, Dbf4, Dctd,
Ddhd1, Ddx11, Ddx20, DEFB128, Dek, Dennd2c, Depdc1a, Depdc5, Depdc7, Derl3, Dhh, Dhx40, Dio2, Dleu7, Dlg3, Dlgap2, Dlgap5, Dlk1, Dmgdh, Dnah5, Dnajc27, Dnmt1, Dnph1, Dock9, Dppa3,
Dpysl5, Dsel, Dtl, Dusp14, Dusp18, Dvl2, Dym, Dyrk3, E2f2, E2f5, Ebf4, Ecrg4, Ect2, Edn3, Efcab6, Efnb3, Efr3b, Egflam, Egfr, Eif2ak3, Eif4e1b, Eif4e3, Elapor2, Elavl2, Eme1,
Emilin2, Eml4, Ephx1, Epn2, Drc3, Erap1, Erbb2, Erlin1, Espl1, Esr2, Etaa1, Etfbkmt, Etnk2, Evc, Evc2, Exo1, Fabp4, Fam114a1, Fam117a, Fam151a, Fam169a, Fam171b, Fam184a, Fam185a, Fam3c,
Fam53a, Fam78a, Fam81a, Fanca, Fanci, Fbln1, Fbp1, Fbxl2, Fbxl7, Fbxo21, Fbxo32, Fbxo5, Fen1, Fer1l6, Fetub, Fgf9, Fhip1a, Fhl1, Fignl1, Fip1l1, Flvcr2, Fmo4, Fndc4, Fos, Foxd3,
Foxm1, Foxo1, Foxp2, Foxp4, Foxr1, Fras1, Frem1, Frs3, Fshr, Fzd7, G6pc2, Gab2, Gab3, Galnt15, Gas2l3, Gas6, Gbx2, Gcm2, Gdf9, Gdpd2, Gfpt2, Gga2, Ggcx, Ghrl, Gid4,
Gins1, Gja1, Gja10, Glb1l, Gli1, Glrb, Gls, Gnal, Gpm6b, Gpr27, Gprasp1, Grb14, Grin3a, Gsc, Gsdme, Gsn, Gtf2e2, Gtf2ird2, H1f8, Hcn4, Hells, Heph, Hey2, Hhatl, Hhip,
Hirip3, Hjurp, Hjv, Hmgxb4, Hnmt, Hnrnpa3, Hnrnpd, Hnrnpdl, Hnrnpr, Hoxa10, Hoxa13, Hoxa5, Hoxa7, Hoxb5, Hoxc10, Hoxc11, Hoxc4, Hoxc5, Hoxc8, Hoxc9, Hoxd10, Hoxd11, Hoxd4, Hoxd9, Hpgd,
Hsd11b2, Htr5a, Hyou1, Ibsp, Ica1l, Ift56, Ift81, Ift88, Igf1, Igf2bp2, Igfals, Ighmbp2, Igsf10, Igsf8, Il17rb, Il17rc, Ina, Incenp, Inha, Inmt, Intu, Ipcef1, Irag1, Irf2, Irf6,
Irs2, Isoc1, Itih5, Itpkb, Itsn1, Ivns1abp, Izumo1r, Jade3, Jph4, Jpt2, Kank1, Kank2, Katnal2, Kazald1, Kcnab1, Kcnh2, Kcnip1, Kcnip3, Kcnj5, Kcnk1, Kcnq5, Kcns2, Kcns3, Kctd1, Kctd14,
Kdm2b, KHDC3L, KIAA1549L, KIAA1755, Kif11, Kif14, Kif15, Kif18a, Kif18b, Kif20a, Kif21a, Kif22, Kif23, Kif2c, KIF4A, Kif5c, Kif7, Kit, Klhl13, Klhl23, Klhl32, Klk13, Mafa, Knl1, Knstrn,
Kntc1, Kpna7, Krt12, Krt25, Lama2, Lama3, Large2, Ldhb, Ldhc, Ldlrad3, Ldlrad4, Lgi2, Lhx8, Lig1, Lin28a, Lix1l, Lmnb1, Lnx1, Lpar1, Lpcat1, Lrch1, Lrp3, Lrr1, Lrrc10b, Lrrc17,
Lrrk1, Lrrn2, Ltbp4, Luzp2, Lypd3, Lysmd4, Lztfl1, Mab21l2, Mael, Mageh1, Mamdc2, Maneal, Map3k4, Map3k5, Mapk8ip2, Mastl, Mb, Mbl2, Mboat1, Mbtps1, Mc2r, Mcm10, Mcm2, Mcm3, Mcm4,
Mcm5, Mcm6, Mcm7, Mcm8, Mctp1, Me2, Me3, Meikin, Mesp2, Mgme1, Mid1ip1, Minar2, Miox, Mki67, Mkx, Atr, Mmd, Mme, Mns1, Mos, Mov10, Mpp3, Mpped2, Mras, Mre11a,
Mms19, Msh6, Msrb3, Mta3, Mtmr14, Musk, Mybl2, Mycl, Mycn, Myf5, Myo16, Myo1e, Myoc, Myocd, Myom1, Myom2, N4bp3, Naa11, Nalf1, Nanos1, Nap1l1, Ncapd2, Ncapg, Ncaph, Ndc1,
Ndrg2, Neb, Nectin1, Neil3, Nek2, Neu3, Nexmif, Nexn, Nfatc4, Nfxl1, Ninj2, Nipal1, Nipal4, Nlgn3, Nlrp14, Nme4, Nnat, Nobox, Nono, Nos2, Noto, Npm2, Npr2, Nptx2, Nr0b1,
Nr2e1, Nr5a1, Nrg1, Nrip2, Nsl1, Nt5dc2, Ntn3, Ntn4, Ntng1, Ntrk2, Ntrk3, Nuf2, Nup133, Nusap1, Nynrin, Obsl1, Ogn, Oip5, Oit3, Omd, Ooep, Oosp1, Oosp2, Orc2, Orc5,
Orm1, Osbpl1a, Osbpl5, Osbpl6, Oser1, Oxct2a, P4ha3, Pabir2, Pabpc1l, Pabpn1l, Pacc1, Pacs1, Padi6, Parp1, Pced1b, Pcgf6, Pck1, Pcp4l1, Pdcd4, Pdcd7, Pde6b, Pde7b, Pdk2, Pdp1, Pdpn,
Pecr, Peg10, Peli2, Pfkfb1, Pgr, Phaf1, Phc1, Phex, Phf13, Phf20, Phldb1, Pi15, Pi16, Pias3, Pif1, Pik3ip1, Pim3, Pinlyp, Pkdcc, Pknox2, Pla2g1b, Plagl1, Plch1, Plcl2, Pld6,
Plg, Plk1, Plk4, Plp1, Plpp5, Plxdc2, Plxnb2, Plxnc1, Pnma5, Pnma8a, Pnma8b, Pnpla5, Poc1b, Poglut3, Pola1, Pola2, Pold1, Pold3, Poldip3, Pole, Pole2, Rbp4, Pot1a, Pou5f1, Ppat,
Ppef1, Ppp1r15a, Ppp4r4, Prc1, Prdm5, Prdm6, Prim1, Prkab2, Prkar2b, Prkcd, Prkd1, Prps1, Prps2, Prr11, Prr5, Prrt4, Prxl2a, Psd, Psd3, Psd4, Psip1, Psmc3ip, Pspc1, Psrc1, Ptbp2,
Ptbp3, Ptch1, Ptch2, Ptk7, Ptpn21, Ptprd, Ptprz1, Pwwp3a, Pwwp3b, Pygb, Pygl, R3hdm1, Rab23, Rab38, Rab3b, Racgap1, Rad18, Rad54b, Rai2, Ralgps2, Rapgef4, Rasl10a, Rassf5, Rassf6, Rbpj,
Rbpms, Rcn1, Rcor2, Reck, Recql4, Repin1, Retn, Rev3l, Rgma, Rgs2, Rgs3, RHCE, Rhpn2, Ribc2, Riok1, Ripor3, Rmi2, Rnf144b, Rnf212, Ror2, Rorc, Rph3al, Rps6ka5, Rragb, Rspo2,
Rtn4rl1, Runx1t1, Rusf1, S100a14, Sall4, Sapcd2, Sardh, Scaf11, Cd36, Scg5, Sebox, Sec16b, Sec31b, Sec61a2, Sel1l3, Sema3c, Sema5a, Serinc5, Serpine2, Setd4, Setdb2, Sftpd, Sgce, Sgo1, SGO2,
Sgsh, Sh3bp4, Shisal2b, Shmt1, Shroom1, Siral2, Ska1, Ska2, Ska3, Ski, Slain1, Slc10a6, Slc13a2, Slc16a3, Slc17a9, Slc22a3, Slc24a2, Slc25a12, Slc25a13, Slc25a35, Slc25a48, Slc26a11, Slc29a2, Slc2a4, Slc34a2,
Slc38a5, Slc45a3, Slc4a11, Slc67a2, Slc6a11, Slc6a13, Slc6a3, Slc7a5, Slc8a1, Slc9b2, Slco3a1, Slitrk1, Smad7, Smc1b, Smc3, Smim41, Smoc2, Smo, Smtnl2, Sncaip, Sncg, Sox12, Spag5, Spata21, Spats2l,
Spc24, Spdl1, Spice1, Spidr, Spmip5, Spsb1, St3gal4, St3gal5, St3gal6, St6gal2, Stard10, Stard8, Stbd1, Stk11ip, Sucnr1, Sulf2, Supt16, Susd1, Suv39h1, Syce2, Syde1, Sync, Syt13, Syt16, Syt2,
Sytl4, Tacc3, Taf7, Taf8, Tanc1, Tanc2, Tbx19, Tcf7l1, Tcf7l2, Tcl1, Tcof1, Tdrd1, Tdrd5, Tedc1, Tekt1, Tent5b, Tex14, Tex15, Tfap2e, Tfap4, Tgfb1i1, Tgif1, Tgm2, Th, Thbs1,
Thbs4, Thra, Thumpd2, Timeless, Tle4, Tm4sf20, Tmcc2, Tmem100, Tmem132c, Tmem179, Tmem45a, Tmem52, Tmpo, Tmtc2, Tnk2, Tnks, Tnni3, Tom1l2, Tonsl, Top2a, Topbp1, Tox2, Tpd52, Tppp3, Tpx2,
Traip, Tram2, Trappc3l, Trib2, Trim37, Trim62, Trim68, Trim75, Trip6, Troap, Tshz3, Ttk, Tti1, Ttl, Ttpa, Tut4, Txndc5, Tyro3, Ubash3b, Ube2c, Ube2t, Ubox5, Uck1, Uhrf1, Umodl1,
Unc80, Ung, Upf2, Usp1, Usp28, Ust, Uvrag, Vasn, Vit, Vpreb3, Vrtn, Wdhd1, Wdr31, Wdr5, Wdr62, Wdr76, Wee2, Wfdc1, Wfikkn2, Wnt5b, Xk, Xpc, Rad51, Xrcc2, Xylt2, Ybx2,
Zar1, Zar1l, Zbed3, Zbtb47, Zc3h14, Zc4h2, Zcchc3, Zdbf2, Zdhhc2, Zdhhc23, Zfp212, Zfp296, Zfp316, Zfp37, Zfp385b, Zfp41, Zfp473, Zfp57, Zfp661, Zfp90, Zfpm2, Zkscan17, ZNF25, ZNF35, ZNF362,
ZNF395, ZNF782, Zp1, Zp2, Zp3, Zranb3, Zscan10, Zwilch

Down-regulated or lower (947):
6430548M08Rik, Aatk, Abca2, Abca7, Abcb7, Abcd1, Abhd4, Abhd6, Acadl, Acap3, Acbd5, Ackr2, Ackr5, Acly, Acox1, Acsl4, Acss1, Acss2, Actr2, Acvr2a, Adamts1, Adamts9, Adamtsl4, Adcy4, Add2,
Adgrg6, Adora1, Adra1d, Aebp1, Aebp2, Afap1l1, Agtrap, Agxt2, Aif1l, Ak1, Ak3, Akirin1, Aldh3b1, Amdhd1, Amigo1, Amph, Ankrd13c, Ankrd9, Ano10, Ano8, Anp32e, Anxa1, Anxa11, Apbb2, Apln,
Aplp2, Apoh, Apol6, Apold1, Arap3, Arf3, Arfgef1, Arfgef2, Arhgap18, Arhgap23, Arhgap25, Arhgap26, Arhgap32, Ark2n, Arl5a, Armcx4, Asap1, Asb17, Asb7, Atad2b, Atg9b, Atoh7, Atosb, Atp11a, Atp13a3,
Atp1a3, Atp4a, Atp6ap1, Atp6v0e2, Atp6v1a, Atp6v1h, Atp8b2, Atpaf1, Avl9, Avpi1, Bace1, Bace2, Baiap3, Basp1, Bcl2l2, Bcl3, Bcl6b, Bcr, Bhlhe40, Bhmt, Bltp3b, Blzf1, Bnip2, Bpifb3, Bpnt2,
Brd9, Brinp2, Brox, Bzw1, Cab39, Cacnb3, Cacng1, Cacul1, Cadm4, Calcoco2, Camk2g, Capns2, Cask, Casp8, Cc2d1a, Ccdc102a, Ccdc126, Ccdc33, Ccdc71l, Ccn5, Ccrl2, Cd109, Cd151, Cd2, Cd28,
Cd83, Cd93, Cdc42se1, Cdh15, Cdk17, Cdkn2b, Cdr2l, Cdsn, Cemip, Cemip2, Cep170, Cep63, Chek1, Chka, Chmp1b, Chmp7, Chpf2, Chuk, Cish, Clcf1, Clcn5, Cldn18, Clic3, Clint1, Clk3,
Clock, Cltc, Cmtm4, Cmtm6, Cntn3, CNTNAP5, Coa5, Col14a1, Col15a1, Col18a1, Col4a1, Col4a2, Col5a3, Col7a1, Colec11, Coq10b, Cox15, Cpeb4, Cpne1, Cpt1a, Cptp, Cracr2a, Cracr2b, Crem, Crk,
Crmp1, Cryba4, Cryga, Crym, Csad, Csnk1e, Csrnp1, Cst8, Ctnna1, Ctnnb1, Cttn, Cyb561d1, Cyfip1, Cyfip2, Cyld, Cyp11a1, Cyp24a1, Cyp51, Cyth4, Cyyr1, D2hgdh, Ddx5, Dedd2, Desi2, Dgat1,
Dhcr7, Disp2, Dll4, Dmbt1, Dnaja4, Dnajb1, Dnajc14, Dnase2a, Dpysl4, Dr1, Dsc2, Dusp1, Dusp16, Dusp8, Dync1li1, Dynll2, Dyrk2, Eaf1, Eef1a2, Efhd1, Efnb1, Efnb2, Eif4g2, Eif4g3, Elapor1,
Ell2, Elmo1, Elovl5, Elovl7, Eme2, Emp1, Endod1, Eng, Enpp3, Enpp6, Entpd1, Epb41l1, Epb41l2, Epb41l5, Epdr1, Epg5, Ephb2, Ephx2, Ergic2, Ermp1, Esco1, Esrp2, Esrra, Etfdh, Etfrf1,
Etnk1, Etv6, Eva1a, Eva1c, Exoc5, Exoc8, F10, F2r, Fabp6, Fads6, Faf2, Fah, Fam237a, Fam91a1, Far1, Farp1, Fbxl16, Fbxl19, Fbxo30, Fbxo33, Fdps, Fdxr, Fev, Fgd2, Fgfr1op2,
Fkbp5, Fkbp6, Fli1, Flrt3, Fmnl2, Fmnl3, Fndc9, Frat2, Frk, Fry, Fuca2, Furin, Fut8, Fzd4, Galk2, Galnt18, Galnt7, Garnl3, Gask1b, Gdf11, Gfm1, Gfod1, Ggta1, Ghitm, Gm2a,
Gmfb, Gmip, Gna11, Gnai3, Gnaz, Gns, Golm1, Gopc, Gpc1, Gpd1l, Gpr20, Gpx3, Gramd1a, Grk5, Grxcr2, Gsg1l, Gtf3c1, Gxylt2, H2ac19, H3c13, Hacd3, Hacl2, Hadh, Hapstr1, Hccs,
Hcn4, Hectd1, Heg1, Hey1, Hgsnat, Hipk1, Hmgcr, Hmgcs1, Homer1, Homer2, Homer3, Hps1, Hs3st1, Hs6st1, Hs6st3, Hsd17b7, Hsd3b1, Hycc1, Iars2, Icam2, Id2, Ide, Idh1, Idi1, Idnk,
Iffo2, Ifi44l, Igfbp3, Igsf11, Il18, Il5, Impact, Impg2, Inafm2, Inpp5j, Ints2, Ints6, Ipmk, Iqgap1, Irag2, Irgq, Irx5, Islr2, Ist1, Itfg1, Itga1, Itga5, Itga9, Itgb1, Itpr2,
Itpr3, Jade1, Jak3, Jakmip3, Jarid2, Jph1, Kalrn, Kcnab3, Kcnj16, Kctd11, Kctd21, Kctd7, Kdm4c, Kics2, Kif13b, Kif19a, Kif1b, Kif5b, Kifc3, Kl, Klc1, Klf3, Klf6, Klhl2, Klhl28,
Klhl30, Klhl42, Kmo, Kndc1, Kpna1, Kras, Lactb, Larp4, Larp4b, Lasp1, Ldhd, Ldlr, Lgmn, Lgr4, Lhfpl1, Lhx6, Limd1, Lipg, Litaf, Lpar2, Lpcat2, Lpcat3, Lpgat1, Lpp, Lrmda,
Lrp8, Lrrc20, Lrrc8b, Lrrk2, Lrrn1, Lsr, Lss, Ltbp1, Ltf, Ly75, Maco1, Macroh2a1, Madd, Mafg, Mall, Man1a, Map3k1, Map3k11, Map3k15, Map3k2, Gck, Map7d1, Mapk4, Mapkapk3, Marchf6,
Marf1, Mark4, Mars2, Mat2a, Mccc1, Mcf2l, Mcl1, Mcu, Mdga1, Mdm2, Megf10, Megf9, Meox1, Metap1, Mex3d, Mgat5, Mgll, Mgmt, Mia2, Midn, Mims2, Mip, Mllt11, Mmel1, Mmp10,
Mmp15, Mmrn2, Mob1b, Mob4, Mocos, Morn5, Mrap, Msi2, Msl1, Msn, Psap, Mthfr, Mtif2, Mtmr11, Mtmr12, Mtss2, Mvd, Myh7b, Myo7a, Myzap, Nadk, Nap1l2, Nars2, Nbr1, Nckap1,
Ncoa7, Nectin2, Nes, Net1, Neurl1b, Nfe2l2, Nfkb2, Nfs1, Niban1, Nim1k, Nin, Nipal3, Nkap, Nkd2, Nln, Nmrk1, Nol4l, Nos3, Notch3, Notch4, Nova2, Npc2, Npepps, Npl, Npnt,
Nr1h3, Nrarp, Nrcam, Nrn1, Nsdhl, Nt5c3, Nuak2, Nudt4, Nyap2, Olfml2b, Olig3, Onecut2, Opa1, Or51a7, Ostf1, Ostm1, Oxct1, Oxr1, Oxtr, P2rx6, Pak2, Pank3, Pank4, Panx3, Pappa,
Parm1, Parp16, Parp8, Parvb, Parvg, Pate3, Pcdh1, Pcdh12, Pcdhb14, Pcf11, Pcgf3, Pcsk7, Pcyox1, Pcyt1a, Pdcd6ip, Pde12, Pde1a, Pde4a, Pde4b, Pde4d, Pdgfa, Pdlim4, Pdlim5, Pecam1, Pex10,
Pfkfb3, Phf20l1, Phkb, Phlda1, Phospho1, Piezo2, Pik3ap1, Pik3c2g, Pik3cb, Pip4k2a, Pip5k1a, Pip5k1b, Pitpna, Pitpnc1, Pkn1, Plaa, Plaur, Plbd1, Plcb2, Plch2, Plekha5, Plekhf1, Plekhg4, Plin4, Plin5,
Plk2, Plpp3, Plpp6, Plxna1, Pmpca, Pnpo, Pnpt1, Podnl1, Popdc1, Ppm1h, Ppm1l, Ppp1r13b, Ppp1r15b, Ppp1r9b, Ppp2r5a, Ppp4r2, Prdm10, Mbp, Prkca, Rax, Prkx, Prlr, Prmt2, Prrg1, Prrx2,
Prss35, Psca, Psmd11, Psme4, Ptgds, Ptgfr, Ptgir, Ptgs1, Ptk2b, Ptpn12, Ptpn22, Ptpn3, Ptpn6, Ptprn, Ptprs, Ptrhd1, Pttg1ip, Pura, Pyroxd1, Rab14, Rab27a, Rab31, Rab33b, Rab5a, Rabgef1,
Rad23b, Rasa3, Rasd2, Rasgrp3, Rasip1, Rasl11a, Rbm47, Rc3h2, Rcan3, Rdh11, Rem2, Retreg1, Retsat, Rfk, Rgs10, Rgs12, Rgs5, Rgs7, Rhbdl1, Rhod, Ric1, Rims2, Rims4, Riok3, Ripk1,
Rnd3, Rnf11, Rnf123, Rnf152, Rnf180, Rnf2, Ro60, Rock1, Rora, Rprm, Rps6ka2, Rsph1, Rspry1, Rsrc2, Rtn4, Rtn4ip1, Runx2, Runx3, Rusc1, Ryr1, Cabp1, S1pr1, Sack1h, Sacm1l, Samd8,
Samd9l, Samhd1, Sav1, Scap, Scarb1, Scarf1, Scrn3, Sdc3, Sdc4, Sec24a, Sec62, Selenot, Sema3d, Sema3f, Sesn3, Sfrp4, Sgk1, Sgms1, Sgms2, Sgpl1, Sgsm2, Sh2d3c, Sh2d5, Sh3bp1, Sh3bp5,
Shisa4, Shisa5, Shisa6, Shtn1, Sike1, Sirt5, Skil, Slc10a7, Slc12a2, Slc12a7, Slc12a8, Slc16a2, Slc17a4, Slc17a8, Slc18a1, Slc1a4, Slc22a15, Slc23a2, Slc25a16, Slc25a18, Slc25a30, Slc25a51, Slc29a4, Slc2a9, Slc30a4,
Slc30a7, Slc31a1, Slc35c1, Slc35d1, SLC35E2B, Slc35e3, Slc35f6, Slc37a1, Slc44a1, SLC5A4, Slc60a1, Slc6a6, Slc6a7, Slc72a1, Slc7a14, Slc9d1, Slx4, Smad1, Smim10l1, Snap29, Snap91, Snph, Snrnp70, Snx14, Snx9,
Soat1, Soat2, Socs1, Socs3, Socs4, Sorbs3, Sox4, Sox7, Spag1, Sparc, Spata1, Spns2, Sprn, Sqle, Srr, Srxn1, Ssu2, St3gal1, St6galnac6, St7l, St8sia2, Stam2, Stard4, Stat3, Stat5a,
Stat5b, Stk40, Strbp, Stx1a, Stxbp2, Stxbp6, Suclg2, Sycn, Syt12, Sytl3, Tagln2, Tal1, Taok1, Tbc1d20, Tbc1d8, Tbk1, Tbl2, Tbx21, Me1, Tcim, Tes, Tfcp2l1, Tfrc, Tgfa, Tgfb1,
Tgfbi, Tgfbr1, Thap12, Thrb, Thsd1, Tigit, Timp4, Tlcd4, Tle2, Tlx2, Tm6sf1, Tm7sf2, Tm9sf3, Tmed5, Tmem106b, Tmem123, Tmem127, Tmem129, Tmem135, Tmem178b, Tmem44, Tmem62, Tmem71, Tmem74b, Tmem95,
Tmprss6, Tmx1, Tnc, Tnfaip1, Tnfaip2, Tnfrsf12a, Tnfrsf9, Tns3, Tnxb, Tob1, Tollip, Tpcn2, Tpm4, Tpst2, Traf7, Trib1, Trim16, Trim2, Trim24, Trp53inp2, Trpm6, Tspan11, Tspan15, Tspan32, Tspan5,
Ttc38, Ttll7, Ttpal, Ttyh2, Ttyh3, Tuba1a, Tubgcp3, Tug1, Twf1, Txndc2, Txnrd1, Ube2d1, Ube2h, Ube2n, Ube3a, Ube4a, Ubr3, Ubxn4, Uck2, Uhmk1, Ulk2, Unc13d, Unc5b, Usp12, Usp16,
Usp19, Usp22, Usp32, Usp33, Usp35, Usp43, Usp46, Usp53, Vcpip1, Vegfa, Vmp1, Vopp1, Vps37a, Wars2, Wdfy2, Wdr26, Wdr37, Wdr41, Wdr82, Wipf1, Wnt10b, Wnt9b, Wsb2, Wwox, Xpnpep2,
Xpo4, Xrcc3, Xylt1, Ypel1, Zbtb18, Zbtb7b, Zdhhc24, Zfand2a, Zfhx2, Zfp24, Zfp516, Zfp664, Zfp740, Zfyve16, Zfyve27, Zfyve28, Zhx3, Zmiz1, Zmpste24, ZNF280B, Zpr1, Zswim4

Study: GSE128240
